Gene list: AB-04-NN16_0.01uM
Species: Homo sapiens
Database: Harmonizome dataset NIBR DRUG-seq U2OS MoA Box Gene Expression Profiles
Description: Dose=0.01uM, N,N'-(((1,1'-((Butane-1,4-diylbis(azanediyl))bis(carbonyl))bis(piperidine-4,1-diyl))bis(azanediyl))bis(iminomethylene))bis(3,5-diamino-6-chloropyrazine-2-carboxamide), Epithelial Sodium Channels (ENaC) Blockers targeting SCNN1A, SCNN1B, SCNN1D, SCNN1G (Novartis, 59291822)
Link: https://pubchem.ncbi.nlm.nih.gov/compound/59291822
Set type: drug perturbation
Association: gene-drug perturbation associations by differential expression of gene following drug perturbation
Measurement: gene expression by RNA-seq

Increased expression (141):
- TIMP1 (TIMP metallopeptidase inhibitor 1)
- LGALS1 (galectin 1)
- APRT (adenine phosphoribosyltransferase)
- COX5B (cytochrome c oxidase subunit 5B)
- CDC20 (cell division cycle 20)
- PHPT1 (phosphohistidine phosphatase 1)
- RPS5 (ribosomal protein S5)
- SCAND1 (SCAN domain containing 1)
- HSPB1 (heat shock protein family B (small) member 1)
- RPL28 (ribosomal protein L28)
- LAGE3 (L antigen family member 3)
- CST3 (cystatin C)
- RPL18A (ribosomal protein L18a)
- RPL18 (ribosomal protein L18)
- MZT2B (mitotic spindle organizing protein 2B)
- S100A9 (S100 calcium binding protein A9)
- COX8A (cytochrome c oxidase subunit 8A)
- S100A6 (S100 calcium binding protein A6)
- SSR4 (signal sequence receptor subunit 4)
- GAPDH (glyceraldehyde-3-phosphate dehydrogenase)
- FAHD2B (fumarylacetoacetate hydrolase domain containing 2B)
- NDUFA13 (NADH:ubiquinone oxidoreductase subunit A13)
- RABAC1 (Rab acceptor 1)
- KRT17 (keratin 17)
- MZT2A (mitotic spindle organizing protein 2A)
- MRPL13 (mitochondrial ribosomal protein L13)
- NDUFA11 (NADH:ubiquinone oxidoreductase subunit A11)
- NDUFS7 (NADH:ubiquinone oxidoreductase core subunit S7)
- SELENOM (selenoprotein M)
- IFITM3 (interferon induced transmembrane protein 3)
- VPS28 (VPS28 subunit of ESCRT-I)
- ELOB (elongin B)
- PCOLCE (procollagen C-endopeptidase enhancer)
- C12orf57 (chromosome 12 open reading frame 57)
- FAAP20 (FA core complex associated protein 20)
- PFN1 (profilin 1)
- AURKAIP1 (aurora kinase A interacting protein 1)
- ZNF593 (zinc finger protein 593)
- PAFAH1B3 (platelet activating factor acetylhydrolase 1b catalytic subunit 3)
- TUFM (Tu translation elongation factor, mitochondrial)
- TMEM147 (transmembrane protein 147)
- TUBB (tubulin beta class I)
- BLVRB (biliverdin reductase B)
- CIB1 (calcium and integrin binding 1)
- RPS15 (ribosomal protein S15)
- ROMO1 (reactive oxygen species modulator 1)
- ZNRD2 (zinc ribbon domain containing 2)
- MFAP2 (microfibril associated protein 2)
- UBB (ubiquitin B)
- S100A2 (S100 calcium binding protein A2)
- FAHD2A (fumarylacetoacetate hydrolase domain containing 2A)
- PPDPF (pancreatic progenitor cell differentiation and proliferation factor)
- CIAO2B (cytosolic iron-sulfur assembly component 2B)
- GUK1 (guanylate kinase 1)
- MCM4 (minichromosome maintenance complex component 4)
- NT5DC2 (5'-nucleotidase domain containing 2)
- PSMB3 (proteasome 20S subunit beta 3)
- BLOC1S1 (biogenesis of lysosomal organelles complex 1 subunit 1)
- UBXN6 (UBX domain protein 6)
- RPS2 (ribosomal protein S2)
- UQCC2 (ubiquinol-cytochrome c reductase complex assembly factor 2)
- RACK1 (receptor for activated C kinase 1)
- LSM7 (LSM7 homolog, U6 small nuclear RNA and mRNA degradation associated)
- TECR (trans-2,3-enoyl-CoA reductase)
- FBXW5 (F-box and WD repeat domain containing 5)
- PDXK (pyridoxal kinase)
- COX6B1 (cytochrome c oxidase subunit 6B1)
- NDUFB7 (NADH:ubiquinone oxidoreductase subunit B7)
- RPL41 (ribosomal protein L41)
- NUBP2 (NUBP iron-sulfur cluster assembly factor 2, cytosolic)
- SNRPB (small nuclear ribonucleoprotein polypeptides B and B1)
- RPS19 (ribosomal protein S19)
- FAU (FAU ubiquitin like and ribosomal protein S30 fusion)
- HSD17B10 (hydroxysteroid 17-beta dehydrogenase 10)
- LMNA (lamin A/C)
- NOC4L (nucleolar complex associated 4 homolog)
- ERGIC3 (ERGIC and golgi 3)
- ATP6V1F (ATPase H+ transporting V1 subunit F)
- NDUFS8 (NADH:ubiquinone oxidoreductase core subunit S8)
- GADD45GIP1 (GADD45G interacting protein 1)
- ATP5ME (ATP synthase membrane subunit e)
- PKMYT1 (protein kinase, membrane associated tyrosine/threonine 1)
- ECI1 (enoyl-CoA delta isomerase 1)
- BCL2L12 (BCL2 like 12)
- C19orf81 (chromosome 19 open reading frame 81)
- PUSL1 (pseudouridine synthase like 1)
- GPS1 (G protein pathway suppressor 1)
- IDH3G (isocitrate dehydrogenase (NAD(+)) 3 non-catalytic subunit gamma)
- PDZD2 (PDZ domain containing 2)
- KRT18 (keratin 18)
- GPC1 (glypican 1)
- EIF6 (eukaryotic translation initiation factor 6)
- ATP5F1D (ATP synthase F1 subunit delta)
- NDUFA7 (NADH:ubiquinone oxidoreductase subunit A7)
- GSDMD (gasdermin D)
- TPM2 (tropomyosin 2)
- ETHE1 (ETHE1 persulfide dioxygenase)
- RNASEH2A (ribonuclease H2 subunit A)
- MDK (midkine)
- SCARA3 (scavenger receptor class A member 3)
- SCRN2 (secernin 2)
- CHLSN (cholesin)
- EIF5AL1 (eukaryotic translation initiation factor 5A like 1)
- SLC3A2 (solute carrier family 3 member 2)
- PTGES3L-AARSD1 (PTGES3L-AARSD1 readthrough)
- ISOC2 (isochorismatase domain containing 2)
- MCRIP1 (MAPK regulated corepressor interacting protein 1)
- DPM3 (dolichyl-phosphate mannosyltransferase subunit 3, regulatory)
- BAK1 (BCL2 antagonist/killer 1)
- COX4I1 (cytochrome c oxidase subunit 4I1)
- HCFC1R1 (host cell factor C1 regulator 1)
- TUBB4B (tubulin beta 4B class IVb)
- METRN (meteorin, glial cell differentiation regulator)
- DNLZ (DNL-type zinc finger)
- EXOC3 (exocyst complex component 3)
- CENPB (centromere protein B)
- RPL37A (ribosomal protein L37a)
- MAPKAPK3 (MAPK activated protein kinase 3)
- SLC27A4 (solute carrier family 27 member 4)
- FES (FES proto-oncogene, tyrosine kinase)
- SERF2 (small EDRK-rich factor 2)
- TRPM2 (transient receptor potential cation channel subfamily M member 2)
- MRPL41 (mitochondrial ribosomal protein L41)
- TMEM9 (transmembrane protein 9)
- MAGED2 (MAGE family member D2)
- UBL7 (ubiquitin like 7)
- PRDX5 (peroxiredoxin 5)
- TMEM258 (transmembrane protein 258)
- GSTZ1 (glutathione S-transferase zeta 1)
- SLC29A4 (solute carrier family 29 member 4)
- LY6E (lymphocyte antigen 6 family member E)
- RNF181 (ring finger protein 181)
- DCXR (dicarbonyl and L-xylulose reductase)
- NAA10 (N-alpha-acetyltransferase 10, NatA catalytic subunit)
- TP53I11 (tumor protein p53 inducible protein 11)
- MIEN1 (migration and invasion enhancer 1)
- CTDNEP1 (CTD nuclear envelope phosphatase 1)
- BOK (BCL2 family apoptosis regulator BOK)
- BCAR1 (BCAR1 scaffold protein, Cas family member)
- METTL26 (methyltransferase like 26)
- TBL3 (transducin beta like 3)

Decreased expression (265):
SPTLC1, MTHFD2, EIF4G2, TPM1, PTCD3, NUP160, BNIP2, MRFAP1, CTNNBIP1, TPT1, CCT6A, EIF2S2, ZBTB35, C12orf75, FEN1, SMYD2, SEC11A, OSTC, RAPGEF2, TCFL5, PSMD7, TUBB6, B2M, CYCS, WTAP,
MCM3, SRSF11, DHRS2, PHLDB2, IER5, TUBD1, ARMC8, GRSF1, ERH, KTN1, BTN3A3, PPM1A, CDC42, RBM3, COPS5, SMNDC1, SEPTIN2, TAF9, MAGEA4, RPL23A, MRPL33, RAN, CALM2, HDHD2, SLC39A14,
PFDN1, VTA1, IFT52, CSDE1, ZBED4, NBEAL1, ZFYVE21, MIMS1, RXYLT1, POLR2H, FSTL1, CBX3, NNT, TMED10, IPO5, UBE2D1, ATP5PF, EPB41, PCLO, CAPZA1, RCAN2, PRAME, CDC6, EXOC5, RPS4X,
SYNGAP1, CAPN2, ASPH, SPC25, OCIAD1, TYMS, LRRC37B, SMARCAD1, ALDH9A1, MRPS10, STMN1, CCDC47, SRSF2, CTPS1, PRKD3, ABITRAM, MRPS23, NDN, AURKA, HNRNPA2B1, ATP5F1E, C9orf85, YBX3, RRM2, MCM6,
JKAMP, RHNO1, NAE1, AASDHPPT, HIPK3, HINT1, CMAS, SSBP2, RHOA, PITPNB, FUNDC1, CARNMT1, PDCD6IP, EEF1A1, MTERF1, HSPE1, CLTC, RPS3A, SRP9, USP14, ZWILCH, ARL3, NAP1L1, HNRNPD, EPAS1,
PRNP, XPO1, UQCRFS1, DDX17, VDAC1, RPS27A, PCLAF, SRFBP1, ZNF473, DIAPH3, RAB22A, SRSF3, VPS29, COA1, HMGCS1, RPS20, CIAO2A, BTBD3, RPL12, SRSF9, TLNRD1, RPS8, RNASE3, TUSC3, PLS3,
ISCA1, SMC4, POLR2B, RNF11, CDR2, TMED2, GABPB1, PPIF, SNX7, SDHB, SMAD5, TMPRSS4, HNRNPC, UBE2F, NDUFAB1, PSTK, RPS6, USP39, AKAP8, GTF2F2, DIPK1A, RTCB, PRKCD, POLR1E, TRIP13,
MRGBP, PLPP3, ATG3, GHITM, HHAT, TOMM20, EIF5, CABLES2, RPL9, AKAP9, IDH3A, EML4, TFAM, YWHAQ, MAPK1IP1L, RFK, NOL11, RPL7, CDC123, SEC22C, TMEM60, TUBGCP4, RAB18, UBE2E1, KRT10,
GPN1, HNRNPAB, WDR48, MAGEA12, RAD23B, CERS6, ACBD6, GTF2A2, BLOC1S6, CCT5, POM121C, ABCB9, SLAIN2, ADGRA3, CEP55, BNIP3L, ARL8B, SNX5, NPM1, MED28, ATP2A2, TRNAU1AP, SSR1, SELENOK, RPL5,
USP1, TXNL4A, CYTH3, RPS23, CTNNA1, PELO, MCUB, SLC25A5, TAF11, NUMB, ADORA2B, MRPL48, CENPS-CORT, GDAP2, ZC3HC1, CSE1L, TMSB4X, GMEB2, BRD7, RB1CC1, YWHAH, BUB3, WDR33, CDYL2, EXOC1,
TWF1, ITGB1, NFKBIA, DOCK7, CFAP20, SHCBP1, FOXJ2, ENOPH1, CDK2AP1, PURB, GLRX5, SUB1, TPGS2, ITGAE, PPP2CB
